Gene set: BRD-U64521890_XMD16-144_BT20_3_h_3.33_um
Species: Homo sapiens
Database: Harmonizome dataset LINCS L1000 CMAP Signatures of Differentially Expressed Genes for Small Molecules
Set type: small molecule perturbation
Association: gene-small molecule associations by differential expression of gene following small molecule perturbation
Measurement: gene expression by L1000 assay

Increased expression (36):
1060P11.3, BCHE, BID, BPHL, CDH11, COL3A1, COL5A2, COL6A3, DCN, DPP4, GDF15, GLO1, H1-2, H2BC12, H2BC12L, H2BC5, HNMT, HSPA1A, IFI44L, IFI6, IFIT1, IFITM1, IGFBP2, MX1, MX2,
MYCBP2, PAPSS2, PEG3, PLPP3, RGS2, SDC2, SPP1, SRPX, TIMP3, TUBB2A, USP18

Decreased expression (20):
- YTHDF1 (YTH N6-methyladenosine RNA binding protein F1)
- TM4SF1 (transmembrane 4 L six family member 1)
- RBPMS (RNA binding protein, mRNA processing factor)
- LY75 (lymphocyte antigen 75)
- AGTR1 (angiotensin II receptor type 1)
- HMOX1 (heme oxygenase 1)
- EREG (epiregulin)
- DUSP3 (dual specificity phosphatase 3)
- PIP (prolactin induced protein)
- MET (MET proto-oncogene, receptor tyrosine kinase)
- JMJD6 (jumonji domain containing 6, arginine demethylase and lysine hydroxylase)
- TAGLN2 (transgelin 2)
- AURKA (aurora kinase A)
- IL1R2 (interleukin 1 receptor type 2)
- ZFP36L2 (ZFP36 like 2 zinc finger CCCH-type)
- PFKFB3 (6-phosphofructo-2-kinase/fructose-2,6-biphosphatase 3)
- KRT14 (keratin 14)
- SFRP1 (secreted frizzled related protein 1)
- TKT (transketolase)
- JAG1 (jagged canonical Notch ligand 1)
